CPC014 HEPG2 6H-BRD-K31841256-10.0
Homo sapiens, Enrichr library LINCS L1000 Chem Pert

Set type: genes differentially expressed after treatment with a drug or compound
Resource: https://clue.io/

Up-regulated or higher (46):
ABCF2 ACO2 ACSBG1 ADAMTS7 AGL AKR1B1 AP3S2 APBB2 AQP1 ARID4B ARIH1 ASMTL ATP2C1 BAHCC1 BCLAF1 C11orf71 C1orf35 CA14 CALM1 CARMIL1 CD163 CD44 CD6 CDC40 CEP85
CGREF1 CH25H CHD8 CMAS CYP51A1 EPHA3 FAM149B1 GABRB3 HNF4G HNRNPH2 HTR5A JPT2 KIF5C LAP3 MROH9 NOSIP NPAT SLC5A6 SMNDC1 UTP14A ZNF768

Down-regulated or lower (43):
UBE3C IL16 GNPDA1 DCAF11 AMIGO2 OXCT1 CENPC DOCK6 MTMR7 MEIS3P1 BCAP29 MT1G ABCC6 NBR1 ITGA2B ID4 EML3 CHRNA5 ASGR1 ZNHIT3 ANK2 RNH1 CNOT8 ABCC8 RNPS1
ZNF787 PPP1R17 IFI44L NCR3 COPZ1 ANKRD2 ADI1 NR2E3 IL13RA1 MAP2K2 ZNF79 CNOT3 API5 ZNHIT6 MELK HFE PVR CD47
